Set: Fingolimod (hydrochloride)_HS-578T
Species: Homo sapiens
Database: Harmonizome dataset Tahoe Therapeutics Tahoe 100M Perturbation Atlas
Description: Fingolimod (hydrochloride) perturbation in HS-578T cell line (Tahoe Therapeutics)
Set type: drug perturbation
Association: gene-drug perturbation associations by differential expression of gene following drug perturbation
Measurement: gene expression by RNA-seq

Increased expression (100):
FN1 COL6A3 ATP13A3 TRIO MYH9 VEGFA UBR5 SPAG9 FNDC3B CADM1 GOLGA4 NPM1 PABPC1 SQLE ERRFI1 PDE10A SPOCK1 ITGB1 ELL2 ZNF292 HSP90AB1 POSTN LAMC1 HIVEP2 NAMPT
UBA6 TNIP1 RASA2 KMT2E RPS2 FXR1 TFG ZFAND3 TSC22D2 YWHAQ ARRDC3 DYRK1A MSN SLC5A3 SPTBN1 PPP2R2A AKT3 ADAM17 IL6ST KLF7 SKIC3 MAP1B RERE RICTOR CANX
TMF1 ESYT2 PICALM SETD5 HMGCS1 ITGA2 ADAM9 NR3C1 QKI RLF FOXJ3 RNF145 USP3 DPYSL3 VCAN RPL3 CLINT1 MACF1 SMAD3 VEGFC WAC SBF2 GOLT1B EIF4G1 APP
SOD2 TMEM39A RAB8B KDM7A MRTFA PPFIBP1 NCKAP1 MAP4K4 GRB10 PPP1CB BNIP3L AZIN1 SUCO DST EEF1A1 MIER1 YEATS2 PTK2 JARID2 RBPJ LAMB1 CD109 COL4A1 BHLHE40 HYCC1

Decreased expression (100):
- VIM (vimentin)
- GAPDH (glyceraldehyde-3-phosphate dehydrogenase)
- MT2A (metallothionein 2A)
- COL1A1 (collagen type I alpha 1 chain)
- TMSB10 (thymosin beta 10)
- HSPA5 (heat shock protein family A (Hsp70) member 5)
- RPL35A (ribosomal protein L35a)
- RPS8 (ribosomal protein S8)
- FTL (ferritin light chain)
- HLA-B (major histocompatibility complex, class I, B)
- IER3 (immediate early response 3)
- COL1A2 (collagen type I alpha 2 chain)
- ACTG1 (actin gamma 1)
- PTMA (prothymosin alpha)
- TGFBI (transforming growth factor beta induced)
- TPT1 (tumor protein, translationally-controlled 1)
- RPLP1 (ribosomal protein lateral stalk subunit P1)
- LGALS1 (galectin 1)
- S100A9 (S100 calcium binding protein A9)
- NDRG1 (N-myc downstream regulated 1)
- RPS19 (ribosomal protein S19)
- SPARC (secreted protein acidic and cysteine rich)
- TMEM158 (transmembrane protein 158)
- RPL37A (ribosomal protein L37a)
- CDH13 (cadherin 13)
- RPL23 (ribosomal protein L23)
- ENO1 (enolase 1)
- RPS6 (ribosomal protein S6)
- EXT1 (exostosin glycosyltransferase 1)
- HSP90B1 (heat shock protein 90 beta family member 1)
- EIF1 (eukaryotic translation initiation factor 1)
- RPLP2 (ribosomal protein lateral stalk subunit P2)
- CALR (calreticulin)
- RPL11 (ribosomal protein L11)
- RPL28 (ribosomal protein L28)
- RPL34 (ribosomal protein L34)
- RPL31 (ribosomal protein L31)
- CAVIN1 (caveolae associated protein 1)
- ZBTB20 (zinc finger and BTB domain containing 20)
- RPS13 (ribosomal protein S13)
- TIMP1 (TIMP metallopeptidase inhibitor 1)
- RPL30 (ribosomal protein L30)
- SLC39A14 (solute carrier family 39 member 14)
- RPL36 (ribosomal protein L36)
- RPS20 (ribosomal protein S20)
- RPS24 (ribosomal protein S24)
- IFI6 (interferon alpha inducible protein 6)
- RPS21 (ribosomal protein S21)
- TM4SF1 (transmembrane 4 L six family member 1)
- MARCKS (myristoylated alanine rich protein kinase C substrate)
- EEF1D (eukaryotic translation elongation factor 1 delta)
- HLA-A (major histocompatibility complex, class I, A)
- RPS3 (ribosomal protein S3)
- UQCRB (ubiquinol-cytochrome c reductase binding protein)
- TPM4 (tropomyosin 4)
- B2M (beta-2-microglobulin)
- IFITM3 (interferon induced transmembrane protein 3)
- RPS25 (ribosomal protein S25)
- RPL8 (ribosomal protein L8)
- RPL37 (ribosomal protein L37)
- RRBP1 (ribosome binding protein 1)
- RPS15 (ribosomal protein S15)
- RPS11 (ribosomal protein S11)
- RPS14 (ribosomal protein S14)
- RPL26 (ribosomal protein L26)
- RPL12 (ribosomal protein L12)
- RPL9 (ribosomal protein L9)
- RACK1 (receptor for activated C kinase 1)
- RPL19 (ribosomal protein L19)
- RPS23 (ribosomal protein S23)
- RPS16 (ribosomal protein S16)
- S100A10 (S100 calcium binding protein A10)
- EGR1 (early growth response 1)
- RPS27A (ribosomal protein S27a)
- RPS29 (ribosomal protein S29)
- YWHAB (tyrosine 3-monooxygenase/tryptophan 5-monooxygenase activation protein beta)
- SEC61G (SEC61 translocon subunit gamma)
- RPS5 (ribosomal protein S5)
- VDAC1 (voltage dependent anion channel 1)
- MT1X (metallothionein 1X)
- ALCAM (activated leukocyte cell adhesion molecule)
- MTDH (metadherin)
- S100A6 (S100 calcium binding protein A6)
- RPL32 (ribosomal protein L32)
- SLC38A2 (solute carrier family 38 member 2)
- F3 (coagulation factor III, tissue factor)
- KPNB1 (karyopherin subunit beta 1)
- RPS12 (ribosomal protein S12)
- RPLP0 (ribosomal protein lateral stalk subunit P0)
- RPL5 (ribosomal protein L5)
- RPL27 (ribosomal protein L27)
- RPL38 (ribosomal protein L38)
- RPS10 (ribosomal protein S10)
- SH3BGRL3 (SH3 domain binding glutamate rich protein like 3)
- ARPC2 (actin related protein 2/3 complex subunit 2)
- MYDGF (myeloid derived growth factor)
- CD44 (CD44 molecule (IN blood group))
- SERPINE2 (serpin family E member 2)
- ISG15 (ISG15 ubiquitin like modifier)
- RPL7A (ribosomal protein L7a)
